Organism: Homo sapiens
Source: Enrichr library LINCS L1000 Chem Pert
Set type: genes differentially expressed after treatment with a drug or compound
Resource: https://clue.io/

Up-regulated or higher (63):
- ADRB3 (adrenoceptor beta 3)
- AOX1 (aldehyde oxidase 1)
- APOE (apolipoprotein E)
- ARHGAP33 (Rho GTPase activating protein 33)
- ARHGAP35 (Rho GTPase activating protein 35)
- ARL6IP1 (ARL6 interacting reticulophagy regulator 1)
- ATP11A (ATPase phospholipid transporting 11A)
- ATP2B3 (ATPase plasma membrane Ca2+ transporting 3)
- AURKA (aurora kinase A)
- BATF (basic leucine zipper ATF-like transcription factor)
- BCLAF1 (BCL2 associated transcription factor 1)
- BRD7 (bromodomain containing 7)
- BSPRY (B-box and SPRY domain containing)
- C11orf71 (chromosome 11 open reading frame 71)
- C6orf47 (chromosome 6 open reading frame 47)
- CALM3 (calmodulin 3)
- CASP1 (caspase 1)
- CCDC59 (coiled-coil domain containing 59)
- CCL25 (C-C motif chemokine ligand 25)
- CD44 (CD44 molecule (IN blood group))
- CENPS (centromere protein S)
- CHD8 (chromodomain helicase DNA binding protein 8)
- COPZ2 (coat protein complex I subunit zeta 2)
- CYP2A6 (cytochrome P450 family 2 subfamily A member 6)
- CYP51A1 (cytochrome P450 family 51 subfamily A member 1)
- DICER1 (dicer 1, ribonuclease III)
- DSG2 (desmoglein 2)
- DTNA (dystrobrevin alpha)
- EDA (ectodysplasin A)
- EN1 (engrailed homeobox 1)
- ERG (ETS transcription factor ERG)
- FOXC2 (forkhead box C2)
- GOLGB1 (golgin B1)
- HAVCR1 (hepatitis A virus cellular receptor 1)
- HNF4G (hepatocyte nuclear factor 4 gamma)
- HOMER2 (homer scaffold protein 2)
- HSP90B1 (heat shock protein 90 beta family member 1)
- HSPH1 (heat shock protein family H (Hsp110) member 1)
- HYMAI (hydatidiform mole associated and imprinted)
- IFT81 (intraflagellar transport 81)
- IGHM (immunoglobulin heavy constant mu)
- INSL3 (insulin like 3)
- ITGB3 (integrin subunit beta 3)
- JPT2 (Jupiter microtubule associated homolog 2)
- KIF5C (kinesin family member 5C)
- LAP3 (leucine aminopeptidase 3)
- MELK (maternal embryonic leucine zipper kinase)
- NABP1 (nucleic acid binding protein 1)
- NOSIP (nitric oxide synthase interacting protein)
- NR0B2 (nuclear receptor subfamily 0 group B member 2)
- NREP (neuronal regeneration related protein)
- PHGDH (phosphoglycerate dehydrogenase)
- POLG2 (DNA polymerase gamma 2, accessory subunit)
- PRCP (prolylcarboxypeptidase)
- PTK2B (protein tyrosine kinase 2 beta)
- RHOV (ras homolog family member V)
- SMNDC1 (survival motor neuron domain containing 1)
- STX1A (syntaxin 1A)
- SUB1 (SUB1 regulator of transcription)
- TAF4 (TATA-box binding protein associated factor 4)
- UTP14A (UTP14A small subunit processome component)
- ZNF232 (zinc finger protein 232)
- ZNF586 (zinc finger protein 586)

Down-regulated or lower (23):
AAGAB, ABCC6, ANGPT2, ARHGAP19, ATP2B1, ATP9A, BCAR3, CARD10, CDK10, CDK7, CHN2, CPA2, CPNE6, CRELD1, DTNB, ECEL1, EGFR, EHD1, GDPD5, GNB1, HAND2, PDE4DIP, PTPRF

Gene list: CPC009 A375 6H-arg-a1-2 brd-k39580048-10.0
